# Sumo Therapeutic Option Pancreatic GSE119423 1

Organism: Homo sapiens
Source: Enrichr library RNAseq Automatic GEO Signatures Human
Set type: genes differentially expressed between conditions of a GEO RNA-seq study

Up-regulated or higher (250):
ABCA3, ABCC5, AC007040.11, AC068279.3, ADAM11, ADAT2, ADCY3, ADGRL1, AIRIM, AL589743.1, ANKRD27, ANKS6, ARFGEF3, ASMTL, ASPNAT, ATXN7L2, BATF3, BLM, BLMH, BMP6, C10orf95, CAD, CASKIN1, CBX3P9, CCDC85C,
CCDC86, CCNB1IP1, CCND2, CDCA7, CDCA7L, CDH16, CFAP263, CHEK2, CHN1, CLNS1A, CLPB, CLUH, CNNM1, COLGALT2, CPNE7, CTC-432M15.3, CTD-3074O7.11, CTH, CTSC, DDN, DDX10, DEPDC7, DESI1, DFFB, DGAT2,
DHX33, DIXDC1, DPYSL3, DUSP2, E2F5, EEF1AKMT3, EEF2K, EFNA3, EIF2B1, ELL3, EVPLL, FABP5, FABP5P7, FAM216A, FAM27E3, FAM53B, FAM81A, FAM89A, FBXL16, FERMT1, FGF21, FKBP5, FOXRED2, FXN, GART,
GLB1L2, GLDC, GLOD4, GNPDA1, GNPNAT1, GPD1L, GPR157, GPT2, GRIN1, HAGHL, HBA1, HBA2, HES7, HHEX, HOMER1, HSD11B2, IFT172, IL17D, IMPDH1, JAG2, KATNB1, KBTBD11, KCNH4, KCNQ4, KCTD12,
KCTD7, KDM2B, KIAA0930, KIF9, KLHL23, KLRG2, KREMEN2, L3HYPDH, LHX6, LINGO1, LRFN1, MAK16, MANEAL, MATK, MBLAC2, METAP2, MIPEP, MMP17, MNS1, MON1A, MRPS25, MSTO1, MTFR1, MTHFD1L, MTIF2,
MTURN, MXI1, MYB, NAT10, NCR3LG1, NIP7, NIPAL4, NKD1, NKX1-2, NMD3, NOAZFP, NOL6, NOLC1, NOP14, NPR1, NPW, NRARP, NSMF, NUFIP1, NUP210, OSBPL6, PAICS, PALS2, PARP1, PDCD11,
PDCD2, PDE4A, PDP2, PEX5, PFAS, PITRM1, PLD6, POLG2, POLR1B, POLR1C, POLR1G, POLR3G, PPM1J, PRMT5, PRPS2, PRR3, PSMG1, PTCD3, PTDSS1, PWP1, QSOX2, RAB3A, RAP1GAP2, RASL10A, RASL11B,
RBBP8, RBM28, RFLNB, RGS16, RGS9BP, RINL, RIOX2, RLIG1, RP11-111M22.2, RP11-315D16.2, RP5-862P8.2, RRP12, RRP1B, SHQ1, SIGMAR1, SLC12A7, SLC16A1, SLC19A2, SLC19A3, SLC25A23, SLC27A2, SLC27A5, SLC38A5, SLC39A6, SLC7A2,
SLC7A5, SLC7A6, SMKR1, SORD, SORD2P, SPG21, SPTBN4, SS18L1, STARD9, STC2, STEAP1, STOM, STYX, SUGCT, SYT7, TAF4B, TBC1D14, TBC1D30, TEAD4, TERT, TEX15, TFAP4, TIMM23B, TLCD3A, TMEM161A,
TMEM231, TMEM33, TOMM34, TRAF3, TRIT1, TSPAN33, TSR1, TXNDC5, URI1, USP36, UTP4, VASH2, WASF1, WDR12, WDR35, WNK2, WNT8B, ZBTB12, ZBTB45P2, ZDHHC9, ZHX3, ZIC2, ZNF584, ZNF589, ZPR1

Down-regulated or lower (250):
A4GALT, ABAT, ABCA7, ABCC3, ABTB1, ACP2, ACSF2, ALOX5, ALPK3, ANKRD22, ANPEP, AP003419.11, ARHGEF40, ARSA, ATP6V1B1, B3GALT4, B3GNT9, B4GALNT1, BAIAP3, BCL2L1, BDKRB2, BICDL1, C11orf52, C1QTNF6, C22orf23,
CACFD1, CACNG4, CALCOCO1, CALML5, CALR, CAMK2N1, CAPN1, CAPN8, CARD6, CASTOR3P, CAVIN1, CCNDBP1, CD24, CD63, CD82, CD9, CDKN1A, CGN, CH507-9B2.4, CLDN4, CLIC3, CLIP2, CNN2, CORO1B, CPA4,
CRAT, CRISPLD2, CSF2RA, CTSB, CTSD, CUEDC1, CYP27C1, CYP2S1, CYP4B1, CYP4F12, CYP4F3, CYRIA, DDAH2, DGKA, DHX58, EHBP1L1, EMP2, EPHB3, EPS8L1, EPS8L2, ERBB2, ERCC5, ESYT1, EXTL1, F11R,
FA2H, FAM110C, FAM114A1, FBXO32, FLOT2, FNDC11, FUCA1, FZD1, GBP2, GJA5, GM2A, GNB4, GPRC5A, GPRIN2, GRAMD2A, GSN, GUCD1, H2AC19, H2AC6, H2BC12L, H2BC5, H2BC8, HEBP2, HEXIM1, HLA-DMA,
HMOX1, IL17RC, IRF9, ITGB4, IVL, KIAA0513, KLHDC7A, KLK5, KLK6, KRT15, KRT19, KRT19P1, KRT23, KRT8P36, LAPTM5, LASP1, LGALS9, LIPK, LPAR2, LRP10, LTBP3, LXN, LY6G6C, LYPD3, MAGED2,
MAGED4B, MALL, MATN2, MEGF6, MGAT5B, MICAL1, MICALL1, MR1, MVP, MX1, MYH14, NAGK, NCCRP1, NECTIN2, NECTIN4, NGFR, NRBP1, NUCB2, OLFML2B, OPN3, OVCA2, PACSIN1, PADI4, PBXIP1, PDGFA,
PDGFB, PIK3IP1, PINK1, PIP4K2C, PLIN3, PODNL1, POLD4, PROM2, PRR15, PRSS22, PTK6, PTTG1IP, RAB13, RAB4B, RAB5B, RALGPS1, RAPGEF3, RARRES1, RASSF6, RBBP8NL, REC8, RHBDF1, RNF215, RP11-295K3.1, RP11-48B14.1,
RTN2, S100A10, SCNN1A, SCNN1B, SCNN1G, SEMA6C, SERPING1, SERTAD3, SHISA4, SIGLEC6, SLC25A35, SLC37A1, SLC44A3, SLC67A1, SMIM14, SMIM5, SMPD1, SMTN, SNX21, SP6, SPNS2, SPSB2, SRGN, SRMS, ST6GALNAC2,
STS, STYK1, SULT1A4, SULT2B1, SUSD2, SYNGR3, SYT8, TAPBP, TAX1BP3, TBC1D3L, TECPR1, TENT5A, TFAP2C, TINAGL1, TINCR, TJP3, TLCD2, TMC6, TMEM125, TMEM139, TMEM40, TMEM45B, TMEM59, TMOD1, TMPRSS13,
TMPRSS3, TRIM21, TRIOBP, TRNAU1AP, TTC9, TUBA1A, UBE2A, UGP2, UNC13D, UPK2, UPK3B, VCP, VPS45, VSIG10, VSIR, WBP1L, WFS1, WIPI1, WNK4, YPEL3, YPEL5, ZDHHC14, ZFYVE1, ZNF185, ZNF703

Study: GSE119423
